NR2F1-AS1-ASO_G0237187_AD_08-DEGs
Homo sapiens, Enrichr library FANTOM6 lncRNA KD DEGs

Set type: genes differentially expressed after knockdown, knockout, mutation or overexpression of the named gene
Resource: https://fantom.gsc.riken.jp/6/

Up-regulated or higher (19):
- ADAM32 (ADAM metallopeptidase domain 32)
- BAZ1A (bromodomain adjacent to zinc finger domain 1A)
- CENPE (centromere protein E)
- MIR15B (microRNA 15b)
- MIR3193 (microRNA 3193)
- MKI67 (marker of proliferation Ki-67)
- MTCO1P40 (MT-CO1 pseudogene 40)
- MTND1P23 (MT-ND1 pseudogene 23)
- MTND2P28 (MT-ND2 pseudogene 28)
- MTRNR2L12 (MT-RNR2 like 12 (pseudogene))
- RMRP (RNA component of mitochondrial RNA processing endoribonuclease)
- RN7SK (RNA component of 7SK nuclear ribonucleoprotein)
- RN7SKP80 (RN7SK pseudogene 80)
- RN7SL471P (RNA, 7SL, cytoplasmic 471, pseudogene)
- RN7SL608P (RNA, 7SL, cytoplasmic 608, pseudogene)
- RNY3 (RNA, Ro60-associated Y3)
- SCARNA21 (small Cajal body-specific RNA 21)
- SNORD35A (small nucleolar RNA, C/D box 35A)
- SNORD97 (small nucleolar RNA, C/D box 97)
